Organism: Homo sapiens
Source: Enrichr library LINCS L1000 Chem Pert
Set type: genes differentially expressed after treatment with a drug or compound
Resource: https://clue.io/

Up-regulated or higher (18):
CCDC22, CCDC92, CDC25B, CLDN18, CPNE3, EDDM3B, GRN, HNRNPA3, JUN, MMP1, SLC2A6, SLC37A4, SMYD3, TLCD3A, XK, ZWINT, ZXDB, ZXDC

Down-regulated or lower (16):
- ADRA1A (adrenoceptor alpha 1A)
- AGXT (alanine--glyoxylate aminotransferase)
- ALOX5AP (arachidonate 5-lipoxygenase activating protein)
- ANK1 (ankyrin 1)
- BAZ2A (bromodomain adjacent to zinc finger domain 2A)
- CD7 (CD7 molecule)
- CLCNKB (chloride voltage-gated channel Kb)
- CLPX (caseinolytic mitochondrial matrix peptidase chaperone subunit X)
- DLEC1 (DLEC1 cilia and flagella associated protein)
- IGFBP1 (insulin like growth factor binding protein 1)
- IL16 (interleukin 16)
- KIF18B (kinesin family member 18B)
- LSM14A (LSM14A mRNA processing body assembly factor)
- MLLT11 (MLLT11 transcription factor 7 cofactor)
- TAF1A (TATA-box binding protein associated factor, RNA polymerase I subunit A)
- TAFAZZIN (tafazzin, phospholipid-lysophospholipid transacylase)

Gene set: CPC009 VCAP 6H-BRD-K39829853-10.0
